Gene list: Stannous Fluoride-90 mg/kg in Water-Rat-Kidney-3d
Species: Rattus norvegicus
Database: Enrichr library DrugMatrix
Set type: genes differentially expressed in rat or human cells and tissues after a compound
Resource: https://ntp.niehs.nih.gov/drugmatrix/

Up-regulated or higher (327):
Mgst1, Plpbp, Ifngr1, Atp6v1c1, Fam98a, Fcsk, Srsf5, Slc22a1, Mrps33, Dcxr, Nedd8, Grpel1, Fcgr3a, Minpp1, Anapc2, Hnrnpk, C1qa, Rbbp7, Vdac2, G6pc1, Cops4, Btbd2, Mrpl32, Atp5pb, RGD1564906,
Glul, Hspe1, Ptcd3, Stk10, C18h18orf32, Akr7a3, Dram2, Lamp1, UGT1A6, Trappc6a, Pitpnb, Babam2, Enpep, Pcca, Pbld1, Ammecr1l, Dab2ip, Gstt3, Glyatl2, Yrdc, C1h11orf58, Irak2, Slc19a1, Prr14l, Igsf11,
RGD1565889, Gusb, Atp5po, Ndufa3, Stmn1, Cltrn, Ubqln4, Atp5mc3, Slc22a12, Psmb7, Fbxo9, Cyp2e1, Wbp2, Eci3, Rps3a, Sdhb, Fhl1, Tmem50a, Rnf19a, Rbp1, Rin2, Kdelr1, Nme1, Napa, Acadl,
Folr1, Fkbp5, Cul3, Nme3, Rbpms2, Rbis, Clpx, Mrpl53, Ndufaf8, Cwc27, Furin, Atp6v0b, Slc6a18, Ccni, Samm50, Anp32e, Dgkg, Rab11a, Hprt1, C1qbp, Polr2g, Acaa1b, Swi5, Hpgd, Cox14,
Rpl32, Kgd4, Mmp11, Bkgd, Nedd4, Mgat4b, Hacl1, Snrpel1, Tbca, Resf1, Tmem223, Timm8a1, Slc25a33, Pnpla2, Pmpca, Med25, Rps6, Sar1b, Cox7b, Fcf1, Plac8, Rheb, Crtap, Serp1, Sephs2,
Rab17, Slc22a18, Fmc1, Ciapin1, Ggh, RT1-DMb, Acy1, Aifm1, Slc7a7, Plcg1, Hexa, Sdcbp, Gpx3, Npc2, LOC494529, Klf9, Gamt, Pyroxd2, Sec31a, Itpa, Sub1, Gnmt, Acaa2, Msrb1, Prelid1,
Retsat, HIST1H4B, Kdelr2, Ppp2ca, Pgam1, Tmem134, Psma5, Psma6, Adh1c, Jagn1, Dpp4, Apoo, Tyrobp, Ncbp1, Abhd17c, St3gal6, Acadm, Ctsl, Emc3, Hbs1l, Nr1h4, Degs1, Lamtor1, Cryz, Alad,
Kiaa1191, Urod, Rapgef5, Cstb, Pfdn5, Bckdhb, Pop5, Rab11fip5, Eif2s1, Eef1b2, Pdia3, Bloc1s2, Rhoc, Glod5, Mpdu1, Ezr, Pah, Lrpap1, Fbln5, Rps17, Msl2, Nat8f3, Tst, Dus1l, Mcrip2,
Echdc2, Rps10, Dcn, Tmem183a, LOC366772, Slc17a5, Ndufb11, Inmt, Stau1, C1qc, Pnp, Ciao2a, Psmd2, Macrod1, Tcp1, Psmb3, Cdo1, Uso1, LOC302085, Kcna2, Galnt11, Sptbn1, Nit1, Cox5a, Slc4a4,
RT1-Da, Usp2, Rnpep, Ntmt1, Pgcka1, Pccb, Hspbap1, Naxe, Selenbp1, Bpnt1, Me1, Cisd1, Churc1, Ccn2, Scnm1, Tagln2, Utp3, Ddc, Defb1, Xylb, Slc2a5, Mrpl15, Ube2b, Atp1b1, Tmlhe,
Cpt1a, Sumo3, Hopx, Cpeb4, Manba, Coa5, Mat2b, Cib1, Rpl39, Psmc1, Sod1, Slc44a4, Snx3, Amfr, Pfdn1, Ndufb5, Siral2, Trappc2l, Lmbrd1, Trak1, Slc25a45, Lrp2, Mtarc2, Nipsnap1, Tmem39b,
Taf11, Gnpnat1, Tpt1, Dnajc15, Acadvl, Tmem256, Clns1a, Bdh2, Thnsl2, Tmem14c, C17h6orf62-ps1, Dmac1, Mrps7, Fh, Prodh2, Cmbl, Fmo1, Tm9sf2, Tmem252, Tnfsf12, Nubp1, Rpl6, RGD1561181, Selenop, Gstp1,
Sypl1, Ipmk, Unc50, Psme4, Atp5mc2, Ltap1, Atp6ap2, Rps19, LOC120101643, Asb8, Ap2m1, Klc4, Maf, Nherf1, Snx5, Fcgrt, Ephx2, Tsku, Rps20, Amhr2, Gsta2, Cd74, Cdhr5, Mesd, Gclc,
Slc37a4, Psme1

Down-regulated or lower (273):
Ninj1, Bsg, Ndufs7, Tmed10, Eif5, Chchd3, LOC690109, Park7, Chpt1, Ndufa5, Ugp2, Ndufb7, Pgrmc1, Apoe, Tagln, Serpina3c, Prpsap2, Rnasek, Pgk1, Pck1, Hk1, Tmed2, LOC103690178, Mxd4, Atp6v0e2,
Atp5f1c, Cyp4a8, Tgm2, Flna, Tarbp2, C13h1orf116, Rab5if, Clta, Idh3a, Akr1a1, Serbp1, Pklr, Cdc42, Sod2, Gdi2, Ppp1r1a, Cfl1, Atf3, Abtb2, Uqcrh, Mal2, Nrep, Plekhb2, Slc25a30, Slc16a1,
Canx, Khk, Rpl10, Rps8, Tacr1, Anxa1, Ppfibp1, Sars1, Psma1, Uba2, Psph, Srsf11, Ndufs6, Fyttd1, Vmp1, Vdac3, Junb, Ssr2, Ppp2cb, Dusp2, Grn, Ccl2, Atp5f1a, Adi1, Gatm,
Anpep, Irf2bpl, RGD1563521, Nfe2l2, Pcbp1, Hao2, Apoc1, Prdx1, Itgb1, Slc25a3, Fem1b, Psmb4, Ibsp, Mrpl18, Rps7-ps20, Tle2, Nme2, Ddit4l, Acsl3, Pecr, Hspa8, Tsc22d1, Fmo3, Fads1, Dstn,
Txnip, Egf, Acta2, Immt, Akr1b1, Fabp1, Decr1, Comt, Rpl29, Inhbe, Anapc5, Gc, Etnk1, Septin4, Cyp2c6, Uqcrc2, Kank1, Klf4, Eps8l2, Pth2r, Cdk1, Rbm39, Adora3, Nnt, Hmgn1,
Tmbim6, Tubb5, Lamp2, Ndufb8, Src, Mdh2, Trappc5, Rpsa, Mpnd, Lamtor2, Sparc, Sult1c2a, Arf4, Araf, Mrpl43, Nudt4, Ivd, Laptm4b, Use1, Hspa5, Slc25a4, Psat1, Anxa5, Tubb4b, Myh9,
Vps51, Hmgb1, Fundc1, Csrp1, C5h1orf210, Dusp7, G3bp2, Mpc1, Nptxr, Ran, Dennd5a, Pdgfa, Map4k3, Hand1, Palm2akap2, Bnip3l, Gpm6a, Gfm1, Pmvk, Sert1, Alb, Nfib, Brd2, Tspan3, Ndufb10,
Btg2, Jun, Cdh1, Prph, Puf60, Zfp36l1, Klhdc8a, Papola, Mrps35, Micos10, Aadat, Dmgdh, Akap4, Ndufs2, P4hb, Nlgn2, Ndrg1, Suclg1, Ifrd1, Cycs, Spp1, Gspt1, Pttg1ip, Tsen34, Acss2,
Itm2c, Iah1, Pabir1, Idi1, Popdc2, Atp5f1d, Sult1e1, Aldh6a1, Pts, Osgin1, Tspan12, Bpgm, Dynll1, Perp, Spag9, Zfand6, Arl8b, Plbd2, Col18a1, Ywhah, Rps11, Wls, Ewsr1, Col4a1, Sostdc1,
Adamts1, Atp5mf, Smim7, Hmga2, Acsm2, Hnmt, Tuba1b, Atp5mc1, Isyna1, Myadm, Trir, Smad5, Tpm4, Vegfa, Hp, Igfbp5, Cth, Ca2, Alas2, Cbs, Tardbp, Cxxc5, Id3, Ldhal1, Pnrc1,
Mrps5, Slco1a1, Idh3g, Cryab, Fos, Gadd45a, Rab29, Clcnka, Dnpep, Id2, Slc38a2, Diaph1, Tff3, Npm1, Mif, Umod, Ybx1, Fgf9, Eln, Dnaaf9, Papolb, Gclm, Rpl23
